Silenced gene: DMXL1
Species: Homo sapiens
Database: CM4AI KOLF21J CRISPRi Gene Perturbation Atlas, Harmonizome

Up-regulated genes (263):
XPNPEP2, SULT2B1, TCF21, OR10A2, SPO11, STRA6, RRAS2, CLNK, FAM186B, OSTN, APOH, RPL10L, PROKR1, SPIRE2, ABHD15, PBX3, KYNU, DENND6B, PDE1B, MTX3, CACNG3, POU3F3, LSMEM1, PSTPIP1, PTH,
OR1C1, TMEM217, PEX6, MPV17L, GCK, FAM133A, EVPL, GLYATL3, TYMS, ASIC4, SHOX, MIA, ENPP6, NGFR, GTSF1, TCAP, C1QL2, ZNF566, ZGLP1, CNTF, SOX18, ACTA2, PGAM4, CYP2C8, RCAN3,
ITPKA, CER1, ZNF792, HGS, OR1R1, DCUN1D4, KLK11, PLA2G12B, CRYZL1, RGL4, ALOX12, GNAT3, NPHS2, DOK2, CPNE5, OPALIN, MTSS2, PTH1R, LANCL3, PRSS36, ICAM4, GSG1, NAP1L5, SLC22A14, CTSF,
NAA16, TMCC2, DCDC2, TRARG1, UBQLNL, MIEF2, LAMTOR5, CHADL, CORT, AQP7, ASB17, TMIE, B4GALT3, PDE6G, IRF4, BRD3, PIGK, AURKC, COL20A1, ADAM20, WNT5A, MRPS18A, ACADL, IZUMO4, USP36,
CAMK2B, HCN1, C17orf67, SHISA8, PKP1, GABRA6, AGT, NAT16, GPR87, NCAPG2, EBF2, ECH1, RSPH1, TTLL13, IP6K3, FBXL5, MYL5, CD8A, RSPO1, AKAP14, QRFPR, ANXA8, CLIC2, RRH, DNER,
OR52A5, CACNG1, MAGIX, RBL2, XKR4, LMNTD2, CALR3, AGER, ADGRG1, INCA1, FCRL5, CTXND1, POM121L2, SHTN1, NLRP3, SLC25A35, GDF5, RLBP1, SLC25A20, LILRA6, MSX1, PSPN, GUCA1A, NEU3, CYP4F12,
PCDHA11, GPR18, CRHR1, MELTF, MTDH, ITGB7, FCMR, SBSN, ZBBX, HBG2, STYXL2, LAPTM5, ADAMTS15, PYY, EFCAB5, CXCL1, PATL1, TFB1M, TDRD9, CKS1B, ELOA2, FOXJ1, NKX6-2, MXI1, TAS2R19,
TGOLN2, GPR150, SERPINF2, FSHR, GPR37L1, SPINT4, CIROZ, ARR3, OVGP1, DYDC1, NPB, PROSER3, PCDH8, ZMYND15, ASB12, COMMD6, FER1L6, ARL5C, IQCK, TBX20, UFSP1, IL33, GPRC5A, PRKAG1, ZAR1L,
SMIM45, PIWIL3, GFY, UBE2L5, OR2AT4, CASP4, VSX1, CYB5R1, HPD, ULBP3, OR14A16, KRTAP5-9, SPATS1, RAB39A, SLC5A11, C1orf53, ASGR2, TMEM222, TFG, TPPP, SAA1, SP110, PPP1R26, ADIRF, LCN10,
LTF, GREP1, C1orf162, OVOL1, KCNA7, ERVK3-1, PTGS2, C5AR2, PITX2, SMIM31, CSNK2A3, CFAP99, MAGEA4, ELFN2, DCDC2B, DUSP13B, RAD9B, IQCJ, SLC12A3, GPR179, CA4, SPHKAP, TEX29, HLA-DPA1, MGAM,
SHC4, CBX8, AIPL1, CHRNB3, IHH, PGM5, KBTBD13, AKIRIN2, KLHL34, TSPAN16, C8orf48, SKOR1, H2AX
